# CPC014 HEPG2 6H-BRD-A11702965-10.0

Organism: Homo sapiens
Source: Enrichr library LINCS L1000 Chem Pert
Set type: genes differentially expressed after treatment with a drug or compound
Resource: https://clue.io/

Up-regulated or higher (80):
CAMK2B, CIB2, ABCC3, FRMPD1, BBS4, GZMK, CCHCR1, PODNL1, BLNK, DOCK2, DUSP7, ZNF512B, AMZ2, ECEL1, COLGALT2, YWHAH-AS1, DOCK6, DPT, REX1BD, PSMB10, CHRNA2, ITSN1, KLHL22, CD163, MLNR,
NR0B1, CRNN, CPNE6, NRP1, CCDC81, HNRNPA3, GSTM1, NR3C2, IGF2R, CEP57, GABRP, AQP4, ANGPT2, CUL5, KAZN, DTX2, IL16, PPID, PTPN13, IFNW1, ADCK2, RRN3, AMT, NR3C1, HBB,
PRR16, BMAL1, AGPAT1, HTR3A, CDK10, RADX, ZNF816, RC3H2, ME2, OLFML2B, ABCD1, CD7, PHC1, IDH2, GALC, IGFALS, DNASE2, FLAD1, PRL, AKR1C1, ADRA1A, ASRGL1, HNMT, ASAP3, CELSR3,
IL22RA1, EID1, IER3IP1, HAX1, TGFB2

Down-regulated or lower (126):
CTF1, ICAM3, USP14, CA4, ELMO1, RTN2, HFE, LIPA, CORO1A, FFAR2, AQR, NUS1P3, GSTA1, HDAC6, APAF1, CSF3, ABCA5, CCL25, CCKBR, PAXBP1, CYLD, FTCD, CACNA1I, CARMIL1, ADCY10,
EGFR, MAP2K5, HSPH1, DNALI1, JMJD6, EML3, DAXX, ITGB3BP, ATP5F1D, DNAJB5, CYP3A43, DMAC2L, NUSAP1, XPO7, AQP4, AGK, APOE, COPS7A, HDGFL3, JADE2, GOLGA2, ASB1, BLTP2, CDKN1C, IGSF9B,
ABCD2, ZNF586, RAB3GAP1, INPP1, APEH, ARID5B, MNAT1, ICAM1, CHRNA5, OXA1L, LPGAT1, CTRL, DNAL4, ADAM22, ARG2, RAD9A, FAM204A, KLHL21, GNAI3, CALM3, CBR3, KHDC4, JPT2, RPN1, DOC2B,
PTPN21, DAP, EED, CYP27B1, HEG1, NNT, BEX4, AKAP13, RPL18, DNAJA3, ABCC8, PLEKHH3, BSPRY, RAC2, ADH5, GJB1, WASHC5, HROB, SMNDC1, ARHGAP44, GTF3C5, CCND3, FOXC2, KIF14, ARL15,
SKIC2, ANXA5, TMCO1, FOXJ2, PLXNA1, ARHGAP32, HLA-C, EVL, GAS2L1, CALU, MELK, PSMD2, CD163, BMS1, GTF2E2, AUH, AGFG1, HLTF, SH3BP5, FPR3, AUP1, TP53BP1, ARPC2, RECK, FOLR1,
DNAI2
